# GSE90531 HDAC3f f;Tam-HDAC3betaKO Mm Islet

Organism: Homo sapiens
Source: Enrichr library Diabetes Perturbations GEO 2022
Set type: genes differentially expressed in disease samples or models against controls
Resource: https://appyters.maayanlab.cloud/#/Gene_Expression_T2D_Signatures

Down-regulated or lower (181):
GREM2, PDE5A, DNAH8, TGM1, RNF182, KRT2, OGDHL, NXF3, PCP4L1, PROK1, S100A4, IGFBP5, ZDHHC22, PDE7B, RASGRP1, SCN4A, TRNP1, SLC47A1, CIMAP1C, SALL3, CBLC, SERPINA7, ADRB2, PLAC8, KCNAB3,
EHHADH, ENDOU, KLHDC8A, IGSF9, GAST, RGS4, ME1, MKRN3, SH2D4B, RERG, CD96, DPYS, TTC23L, MYH7B, BIRC3, GAL3ST2, NUPR1, PRR19, NR1I2, CXCL10, NEB, LONRF3, LRRC38, CRISPLD2, RBP2,
PRKD1, LTF, ANGPTL6, TNFSF4, TMEM40, KCNK10, CNTROB, MC5R, TM4SF20, CPXM2, STXBP5L, TMEM212, CLDN8, ALOX15, PDE6C, REG3G, PPP1R14D, ARSI, ALDOB, ESR1, GATM, ADM2, HEMK1, GNB1L, HCN1,
CSF2RB, RPH3A, SRBD1, FEZF1, ANGPTL8, IL23A, SYNPR, FOXH1, GSDMA, LOX, KIRREL3, HPX, DPPA3, APOBEC1, MCTP1, MATN2, IGFN1, KRTAP13-1, HAO2, HSPA1A, FGL2, SFTPD, NOSTRIN, WNT5B, TTYH1,
TMEM252, SVIL, PLA2G2D, TPH2, ABTB2, SEMA4A, SLC17A6, ALPI, GFRA3, KCNJ5, PPBP, PSD4, WFIKKN2, SYT10, SYT16, ADARB2, PRR29, FAM163A, GLDC, GPR26, PTP4A3, GBP4, TRPM1, ASCL1, TBC1D4,
SOCS2, F11, GSTO2, GSTT4, B3GALT1, CLNK, APOA4, GSTA1, SPSB4, ENPP2, OVOL2, MYO3A, TMEM207, ADGRF1, SLC38A3, IVD, PGLYRP2, SGK2, CHGB, FXYD2, NBL1, SERPINB12, DEFB1, EHF, BCAT1,
SLC2A13, AUNIP, GBP6, MFAP4, MUC2, TRIB3, AQP4, ITK, CDC42SE2, SLC5A10, TPH1, HSPA1B, SYNDIG1, GDF15, TMPRSS9, LACTBL1, RGS8, CISH, RASAL3, HCRTR2, ADH4, AKAP3, LRRC55, CEP162, G0S2,
MORC1, B3GALNT1, PROS1, ACOT12, TNFRSF11B, PLPPR5

Study: GSE90531
